Organism: Homo sapiens
Source: Harmonizome dataset CM4AI KOLF21J CRISPRi Gene Perturbation Atlas
Set type: gene perturbation
Association: gene-gene perturbation associations by differential expression of gene A following perturbation of gene B
Measurement: gene expression by RNA-seq

Increased expression (233):
MYBPHL ARGFX DRD2 CCDC183 PABPC1L2A PMP22 MOV10L1 PADI3 ARHGAP36 MEI1 C2orf69 KCNJ4 SERPINE1 SLC6A18 SPMIP11 PLSCR2 OR2A5 PURA LGALS7B MAGEA4 ETNPPL HES3 COL8A2 PEX5L TRPV2
EXD1 CDH22 PCSK1 GUCY2F PDE6A TEX46 ALDH1A2 ACTA2 HYAL1 MCOLN3 UBA7 ANKZF1 VTA1 PARP3 OR8A1 PRMT9 LRRC61 DUXB LIPH EQTN SLC26A4 TUB WDR87 RPS6KA3 RPS6KA6
ZEB2 ASPA SIRT4 C11orf86 CACNA1I DUOXA1 TRIM74 ASB12 CSTL1 TRPV3 ERMP1 C3orf22 SH2D6 OR2B6 SOX10 FSCN2 CELA3A PLD5 PDE6B FAM90A26 DUSP8 C1QTNF9B ANO3 SLC48A1 MYEOV
PCP4L1 GATA1 NDP SLC41A2 LTB PLN MGAM CIMAP1D TENT5D DUSP29 CLXN PHF24 IRAG2 GBP1 KY PNLIPRP2 VN1R5 TMEM119 NPIPB7 CALCA VIT DEFB1 PCDHB12 PTPRC ZNF436
ACTRT3 SLC22A14 TMPRSS11A CFAP74 MSX1 TMCO2 PABPC1L2B ALG10B CACNG2 GJD2 MYOC PRR18 HSPB6 MIP MIA TACSTD2 SUCLA2 SERPIND1 SPOP CRYBB2 ZBED4 UGT2B15 ACO2 CALHM3 TPSB2
PSKH2 RSPH10B DRD3 CACNA2D1 KLHL6 CTAGE15 HS3ST6 ALAS2 FNDC8 TMEM132D RAD21L1 F10 GRIN1 OR56A1 DNAH14 EXTL1 ST6GAL2 COX7B2 GPR68 PGR BCL2L15 CD27 IFI35 CD247 NYX
TRIML2 MAGT1 UPK2 XIRP1 CLEC9A SMIM17 MUC16 SPATA45 CHST5 THBD SIAH3 KIAA1210 KLK3 CFAP47 CHIT1 SMIM14 ART4 GALP ASAH2 BCAS1 SLC8A3 THSD1 CCDC166 TEX36 CYP3A43
MYL7 HEPN1 FGF9 KCTD4 PRSS21 SERPINC1 NLRP3 DHRS9 ACADS ADAMTS18 LCP2 CHRNB3 TMC8 FOXB2 TIMP3 DMTN UBE2NL TSPAN32 TSHZ1 GLMN FUT6 SLC7A4 FUT3 HHIPL2 FGF13
KCNJ10 OVCH2 IKZF3 RERGL SURF2 KCNT2 TMEM54 PROSER3 SLC25A13 IFT88 MAPK8IP1 ZMYND11 NUMB TXNL1 MTX2 PPP2R3A ELN TERF2 SNAPC5 IK SAP30BP ZNF761 WIPI1 GRIN2B WDR45B
FRA10AC1 SEMA5B C4orf36 CDHR3 ASIC2 PCDHB5 TPM4 ZNF326

Decreased expression (120):
RBL2, EPSTI1, F8, GEM, VPS16, TGFBI, CYP4Z1, ZNF446, FICD, HIVEP3, ACMSD, SH3PXD2B, DMD, TRIM69, SYT13, CEACAM19, ZNF268, MFSD6, ECHDC3, GYPC, BRK1, FRMPD3, FREM3, CXXC4, GPATCH11,
GTF3A, EFCAB5, FERMT2, GNGT1, TUBGCP3, CHIC2, CALCOCO1, THEMIS2, NUP42, AGMO, MRTFA, RBM41, TGFBR3L, UTF1, STRN3, ERCC8, AKR1E2, PKD1L2, ZNF492, SYCP3, CFAP141, GGACT, PPARG, SLC9A2, C5orf58,
PCDHA4, CHADL, LIPT2-AS1, RENBP, MSR1, OPRM1, GIP, NPIPB12, GREM2, SLC24A5, CXCR2, TGM2, DCLK2, AHSP, LMOD1, SYAP1, ANPEP, CD226, P2RX3, CISH, CYP4X1, UPK1B, HIGD1B, FXYD2, DNAH12,
DHRSX, MUS81, ARHGAP1, B3GLCT, ASIC1, BAIAP2L2, HMGB3, KBTBD4, C14orf39, NT5M, NAA20, LIN37, CNBD2, P2RY1, DOK1, SERPINF2, FRMD6, PANK4, H4C4, SLC7A10, CEP41, MINDY3, ERMAP, KDM2B, PGLS,
PPP4R2, PPIC, PAGR1, CMTM8, GNB2, CKAP2L, HEATR3, PLPP5, YWHAB, RILPL2, C19orf12, MCAM, ONECUT2, NUCLEOLIN, UHMK1, ARHGAP24, LRTM1, CRAT, RNF144B, H2BC17

Gene set: HSCB
HscB mitochondrial iron-sulfur cluster co-chaperone.  (NCBI Entrez Gene Database, 150274)
